Set: Gallic acid (hydrate)_SHP-77
Species: Homo sapiens
Database: Harmonizome dataset Tahoe Therapeutics Tahoe 100M Perturbation Atlas
Description: Gallic acid (hydrate) perturbation in SHP-77 cell line (Tahoe Therapeutics)
Set type: drug perturbation
Association: gene-drug perturbation associations by differential expression of gene following drug perturbation
Measurement: gene expression by RNA-seq

Increased expression (100):
GRIK1, ENO1, RIT2, HSP90AB1, STC1, RIMS2, STAT1, IGFBP5, HSPA5, TMSB4X, PCSK1, ELL2, DGKD, CHGB, IGFBP2, RAD21, SET, SASH1, PGK1, KIF26B, DOCK5, XRCC6, PITPNC1, ASCL1, VGF,
TPR, SCG2, SNTG1, RPL23, WWOX, HMGB3, CPE, ASPH, MACF1, NBEA, SINHCAF, CACNA1A, HNRNPA2B1, NCKAP5, ITPR2, RTN4, KCNJ6, PDE4B, GPC6, BZW1, ARB2A, SGIP1, AKAP12, EIF3I, ATP1B1,
CANX, PITPNM2, PRKDC, CNKSR3, TPM3, ARL6IP1, RPL26, H1-0, NAMPT, NSUN6, SOX4, RPS3, NIPSNAP2, TXNRD1, PEG10, CALM2, SCG3, MAP1B, EGLN3, SUPT16H, PTMA, TPT1, PTCHD4, ADGRL2, HNRNPR,
LDHA, NPM1, IFI6, BNIP3, ATP2B1, PCDH9, RPS7, FOXP1, DST, RAD51B, SLCO3A1, ERO1A, RPL12, DGKB, TOP2B, NR3C1, YWHAE, AP1S3, HSP90AA1, TSR1, ARHGAP5, CCT5, SRP14, NPAS3, EXOC4

Decreased expression (100):
- GAPDH (glyceraldehyde-3-phosphate dehydrogenase)
- NALF1 (NALCN channel auxiliary factor 1)
- SNAP25 (synaptosome associated protein 25)
- PABPC1 (poly(A) binding protein cytoplasmic 1)
- EGR1 (early growth response 1)
- PDE10A (phosphodiesterase 10A)
- TENT5A (terminal nucleotidyltransferase 5A)
- HUWE1 (HECT, UBA and WWE domain containing E3 ubiquitin protein ligase 1)
- ZCCHC7 (zinc finger CCHC-type containing 7)
- ACTG1 (actin gamma 1)
- POTEF (POTE ankyrin domain family member F)
- RPL8 (ribosomal protein L8)
- CALCA (calcitonin related polypeptide alpha)
- ZSWIM6 (zinc finger SWIM-type containing 6)
- DTNA (dystrobrevin alpha)
- RPL37A (ribosomal protein L37a)
- LOC112694756 (uncharaterized LOC112694756)
- TTC19 (tetratricopeptide repeat domain 19)
- TENT4A (terminal nucleotidyltransferase 4A)
- RPS29 (ribosomal protein S29)
- POLR2A (RNA polymerase II subunit A)
- PCM1 (pericentriolar material 1)
- RPLP1 (ribosomal protein lateral stalk subunit P1)
- RPS19 (ribosomal protein S19)
- ATP5F1B (ATP synthase F1 subunit beta)
- FUS (FUS DNA/RNA binding protein)
- PARD3 (par-3 family cell polarity regulator)
- GATAD2B (GATA zinc finger domain containing 2B)
- PLCB1 (phospholipase C beta 1)
- ADNP (activity dependent neuroprotector homeobox)
- RPS15 (ribosomal protein S15)
- RPL28 (ribosomal protein L28)
- LUC7L3 (LUC7 like 3 pre-mRNA splicing factor)
- AUTS2 (activator of transcription and developmental regulator AUTS2)
- PKM (pyruvate kinase M1/2)
- SIK3 (SIK family kinase 3)
- NDRG1 (N-myc downstream regulated 1)
- P4HB (prolyl 4-hydroxylase subunit beta)
- KLHL24 (kelch like family member 24)
- NOP58 (NOP58 ribonucleoprotein)
- ACTN4 (actinin alpha 4)
- PCBP2 (poly(rC) binding protein 2)
- SCFD1 (sec1 family domain containing 1)
- HIVEP2 (HIVEP zinc finger 2)
- REV3L (REV3 like, DNA directed polymerase zeta catalytic subunit)
- PNISR (PNN interacting serine and arginine rich protein)
- SREBF2 (sterol regulatory element binding transcription factor 2)
- CABIN1 (calcineurin binding protein 1)
- EP400 (E1A binding protein p400)
- MIS18BP1 (MIS18 binding protein 1)
- BAZ2A (bromodomain adjacent to zinc finger domain 2A)
- NDUFAF6 (NADH:ubiquinone oxidoreductase complex assembly factor 6)
- GPHN (gephyrin)
- NUP214 (nucleoporin 214)
- RPS11 (ribosomal protein S11)
- TMSB10 (thymosin beta 10)
- RPS23 (ribosomal protein S23)
- PPP6R3 (protein phosphatase 6 regulatory subunit 3)
- TFDP2 (transcription factor Dp-2)
- PSME4 (proteasome activator subunit 4)
- HLA-A (major histocompatibility complex, class I, A)
- PRRC2B (proline rich coiled-coil 2B)
- MT2A (metallothionein 2A)
- RPS21 (ribosomal protein S21)
- RPL13A (ribosomal protein L13a)
- NFAT5 (nuclear factor of activated T cells 5)
- RPS25 (ribosomal protein S25)
- SLC38A2 (solute carrier family 38 member 2)
- LINGO2 (leucine rich repeat and Ig domain containing 2)
- PPIB (peptidylprolyl isomerase B)
- PHIP (PHIP subunit of CUL4-Ring ligase complex)
- BRD4 (bromodomain containing 4)
- PRELID2 (PRELI domain containing 2)
- RBM20 (RNA binding motif protein 20)
- HSPA9 (heat shock protein family A (Hsp70) member 9)
- RPL7A (ribosomal protein L7a)
- BNIP3L (BCL2 interacting protein 3 like)
- RGS7 (regulator of G protein signaling 7)
- PNN (pinin, desmosome associated protein)
- CHCHD2 (coiled-coil-helix-coiled-coil-helix domain containing 2)
- VPS13B (vacuolar protein sorting 13 homolog B)
- FOXJ3 (forkhead box J3)
- ASH1L (ASH1 like histone lysine methyltransferase)
- TP53 (tumor protein p53)
- MAP2K4 (mitogen-activated protein kinase kinase 4)
- RPS5 (ribosomal protein S5)
- CAMTA1 (calmodulin binding transcription activator 1)
- PPP2R5C (protein phosphatase 2 regulatory subunit B'gamma)
- KCNB2 (potassium voltage-gated channel subfamily B member 2)
- RPL37 (ribosomal protein L37)
- RB1CC1 (RB1 inducible coiled-coil 1)
- MDK (midkine)
- DIDO1 (death inducer-obliterator 1)
- CCDC88A (coiled-coil and HOOK domain protein 88A)
- EEF2 (eukaryotic translation elongation factor 2)
- RPS13 (ribosomal protein S13)
- SRSF11 (serine and arginine rich splicing factor 11)
- BIRC6 (baculoviral IAP repeat containing 6)
- PLEKHH2 (pleckstrin homology, MyTH4 and FERM domain containing H2)
- RFC3 (replication factor C subunit 3)
